Organism: Homo sapiens
Source: Harmonizome dataset Tahoe Therapeutics Tahoe 100M Perturbation Atlas
Set type: drug perturbation
Association: gene-drug perturbation associations by differential expression of gene following drug perturbation
Measurement: gene expression by RNA-seq

Increased expression (100):
- TRIO (trio Rho guanine nucleotide exchange factor)
- FN1 (fibronectin 1)
- NALF1 (NALCN channel auxiliary factor 1)
- EXT1 (exostosin glycosyltransferase 1)
- IGFBP3 (insulin like growth factor binding protein 3)
- ABCA1 (ATP binding cassette subfamily A member 1)
- FNDC3B (fibronectin type III domain containing 3B)
- FTH1 (ferritin heavy chain 1)
- KLF7 (KLF transcription factor 7)
- DLG1 (discs large MAGUK scaffold protein 1)
- ATP13A3 (ATPase 13A3)
- COL5A1 (collagen type V alpha 1 chain)
- SLC12A8 (solute carrier family 12 member 8)
- FLNB (filamin B)
- GBE1 (1,4-alpha-glucan branching enzyme 1)
- AKT3 (AKT serine/threonine kinase 3)
- SERPINE1 (serpin family E member 1)
- PLOD2 (procollagen-lysine,2-oxoglutarate 5-dioxygenase 2)
- CCBE1 (collagen and calcium binding EGF domains 1)
- GLIS3 (GLIS family zinc finger 3)
- F3 (coagulation factor III, tissue factor)
- ASAP1 (ArfGAP with SH3 domain, ankyrin repeat and PH domain 1)
- MYH9 (myosin heavy chain 9)
- LDHA (lactate dehydrogenase A)
- VEGFC (vascular endothelial growth factor C)
- ABL2 (ABL proto-oncogene 2, non-receptor tyrosine kinase)
- SOD2 (superoxide dismutase 2)
- COL7A1 (collagen type VII alpha 1 chain)
- SMAD3 (SMAD family member 3)
- UBA6 (ubiquitin like modifier activating enzyme 6)
- ELL2 (elongation factor for RNA polymerase II 2)
- AHNAK (AHNAK nucleoprotein)
- ERBIN (erbb2 interacting protein)
- RBMS3 (RNA binding motif single stranded interacting protein 3)
- NDRG1 (N-myc downstream regulated 1)
- TMEM178B (transmembrane protein 178B)
- PICALM (phosphatidylinositol binding clathrin assembly protein)
- SEMA5A (semaphorin 5A)
- PALM2AKAP2 (PALM2 and AKAP2 fusion)
- TSC22D2 (TSC22 domain family member 2)
- TGFB2 (transforming growth factor beta 2)
- ZFAND3 (zinc finger AN1-type containing 3)
- SULF1 (sulfatase 1)
- PTPRJ (protein tyrosine phosphatase receptor type J)
- ZNF148 (zinc finger protein 148)
- DST (dystonin)
- PHACTR1 (phosphatase and actin regulator 1)
- ZEB2 (zinc finger E-box binding homeobox 2)
- P4HB (prolyl 4-hydroxylase subunit beta)
- PLIN2 (perilipin 2)
- ENO1 (enolase 1)
- PKM (pyruvate kinase M1/2)
- ANXA2 (annexin A2)
- ADARB1 (adenosine deaminase RNA specific B1)
- GSK3B (glycogen synthase kinase 3 beta)
- SPOCK1 (SPARC (osteonectin), cwcv and kazal like domains proteoglycan 1)
- ADAM9 (ADAM metallopeptidase domain 9)
- ACTN1 (actinin alpha 1)
- PTPRG (protein tyrosine phosphatase receptor type G)
- HUWE1 (HECT, UBA and WWE domain containing E3 ubiquitin protein ligase 1)
- TNS3 (tensin 3)
- GNPDA1 (glucosamine-6-phosphate deaminase 1)
- DIAPH3 (diaphanous related formin 3)
- PTK2 (protein tyrosine kinase 2)
- SMURF2 (SMAD specific E3 ubiquitin protein ligase 2)
- PCBP2 (poly(rC) binding protein 2)
- ARF4 (ARF GTPase 4)
- PLCB4 (phospholipase C beta 4)
- RUNX1 (RUNX family transcription factor 1)
- STARD13 (StAR related lipid transfer domain containing 13)
- PDE10A (phosphodiesterase 10A)
- SDK1 (sidekick cell adhesion molecule 1)
- EGFR (epidermal growth factor receptor)
- NAV2 (neuron navigator 2)
- UAP1 (UDP-N-acetylglucosamine pyrophosphorylase 1)
- DCBLD2 (discoidin, CUB and LCCL domain containing 2)
- LOC112694756 (uncharaterized LOC112694756)
- COL5A2 (collagen type V alpha 2 chain)
- LIMCH1 (LIM and calponin homology domains 1)
- SEC61A1 (SEC61 translocon subunit alpha 1)
- RBPJ (recombination signal binding protein for immunoglobulin kappa J region)
- TENM3 (teneurin transmembrane protein 3)
- CCNL1 (cyclin L1)
- RBM39 (RNA binding motif protein 39)
- PTPN14 (protein tyrosine phosphatase non-receptor type 14)
- LPP (LIM domain containing preferred translocation partner in lipoma)
- AGAP1 (ArfGAP with GTPase domain, ankyrin repeat and PH domain 1)
- RAD51B (RAD51 paralog B)
- ATXN1 (ataxin 1)
- PDIA3 (protein disulfide isomerase family A member 3)
- USP9X (ubiquitin specific peptidase 9 X-linked)
- RAPH1 (Ras association (RalGDS/AF-6) and pleckstrin homology domains 1)
- CANX (calnexin)
- CLIC4 (CLIC family member 4)
- PTPRM (protein tyrosine phosphatase receptor type M)
- MMP12 (matrix metallopeptidase 12)
- UBR5 (ubiquitin protein ligase E3 component n-recognin 5)
- ERO1A (endoplasmic reticulum oxidoreductase 1 alpha)
- RTN4 (reticulon 4)
- LYPD6B (LY6/PLAUR domain containing 6B)

Decreased expression (100):
MT2A, FTL, HLA-B, B2M, RPS6, TPT1, SET, PTMA, RPLP2, TMSB10, RPL12, RPS3, RPL35A, RPL26, RPS8, BASP1, IFI6, NAP1L1, EIF1, MT1X, HSP90AA1, RPL37, NPM1, RPL11, ARL6IP1,
IFITM3, HMGB2, RPL7A, PRRC2C, HSP90B1, H1-4, RPL37A, RPS12, RPLP1, TOP2A, RPL19, RPS13, CENPF, MKI67, EIF5B, TMSB4X, TUBB4B, GOLGA4, MARCKS, RPL30, GOLGB1, RPL23, RPL35, RPS2, SF3B2,
RPL18, KTN1, PSMA7, RPS19, RPL36, CALM2, RPS17, RPL5, EIF2S2, RPL36A, RPL32, DNAJA1, RPL17-C18orf32, RPL7, RPS27, RACK1, YWHAB, RPS20, CAVIN1, SMC4, HMGB1, YBX3, NACA, TMF1, HSPH1,
LDHB, GOLT1B, HNRNPU, MTDH, RPL31, RRBP1, KIF5B, SCAF11, UQCRB, ATP1B3, DEK, CLTC, ITGA2, SRSF11, RPL9, RPL15, NUCKS1, TPR, VIM, HSPD1, ANP32B, SERF2, LMNA, SLC25A5, RPS16

Set: Sivelestat (sodium tetrahydrate)_J82
Sivelestat (sodium tetrahydrate) perturbation in J82 cell line (Tahoe Therapeutics)
